Organism: Homo sapiens
Source: Enrichr library LINCS L1000 Chem Pert
Set type: genes differentially expressed after treatment with a drug or compound
Resource: https://clue.io/

Up-regulated or higher (32):
- BAZ2A (bromodomain adjacent to zinc finger domain 2A)
- BIRC5 (baculoviral IAP repeat containing 5)
- XBP1 (X-box binding protein 1)
- FAM149B1 (family with sequence similarity 149 member B1)
- DDX3Y (DEAD-box helicase 3 Y-linked)
- IFNA2 (interferon alpha 2)
- ALG12 (ALG12 alpha-1,6-mannosyltransferase)
- VIPAS39 (VPS33B interacting protein, apical-basolateral polarity regulator, spe-39 homolog)
- ARL6IP4 (ARF like GTPase 6 interacting protein 4)
- STAMBP (STAM binding protein)
- CASP1 (caspase 1)
- AKR1B1 (aldo-keto reductase family 1 member B)
- RPN1 (ribophorin I)
- OTOF (otoferlin)
- ZNF512B (zinc finger protein 512B)
- SH3BP5 (SH3 domain binding protein 5)
- AP1M2 (adaptor related protein complex 1 subunit mu 2)
- MAPKAPK5 (MAPK activated protein kinase 5)
- TNFRSF25 (TNF receptor superfamily member 25)
- LINC01565 (long independently transcribed non-coding RNA 1565)
- EGF (epidermal growth factor)
- ALDH4A1 (aldehyde dehydrogenase 4 family member A1)
- TGFB2 (transforming growth factor beta 2)
- IL16 (interleukin 16)
- BMP3 (bone morphogenetic protein 3)
- TAOK2 (TAO kinase 2)
- FAM234B (family with sequence similarity 234 member B)
- SYK (spleen associated tyrosine kinase)
- B3GALT2 (beta-1,3-galactosyltransferase 2)
- BAHCC1 (BAH domain and coiled-coil containing 1)
- CD163 (CD163 molecule)
- TCERG1 (transcription elongation regulator 1)

Down-regulated or lower (81):
CALCRL, IGHA1, MVB12B, ADAR, ATF4, GRB10, DDX52, BBLN, CALU, HBB, ATP5PF, B3GALT1, ATP9A, CCDC144A, TEAD3, ITGBL1, KIF5C, ALPL, CEP57, CLOCK, FASTKD5, FERMT2, ACO2, PLSCR1, RAC2,
CASP10, ERGIC3, LSR, HK1, DUSP3, GTF2E2, GNG12, DHX9, ALDH3B1, GALE, CENPC, BNC2, APEH, SNHG20, ERAP1, TDRD3, PROS1, C2CD2L, GAR1, ASAH1, ADAMTS7, ZNF862, MAP2K4, NOS3, BLK,
ASCL1, PLS1, ENSA, KIF14, GRK6, MTCL1, EML3, BAIAP2, TMCO1, FMO2, HHEX, ZNF83, AURKA, CAPRIN1, CLPP, ABHD5, FGFR1, TM9SF3, ABCC3, SLC2A6, CRB1, WASF3, CES3, CCDC92, PSORS1C2,
FLJ42627, DLAT, ANXA11, MAPK9, EP300, CALY

Gene set: CPC017 A549 24H-kf 38789-10.0
